BRD-K12343256_trametinib_MCF10A_3_h_0.04_um
Homo sapiens, Harmonizome dataset LINCS L1000 CMAP Signatures of Differentially Expressed Genes for Small Molecules

Set type: small molecule perturbation
Association: gene-small molecule associations by differential expression of gene following small molecule perturbation
Measurement: gene expression by L1000 assay

Increased expression (97):
AGT DCN SCRN1 1060P11.3 SPEN CIDEB MKNK1 TNIK EML3 PGGHG MTSS1 PENK HMOX1 COL3A1 OXSR1 SYNGR3 DDX17 GCLC COCH NNT CDC42 MSRA TNFSF10 COL1A2 CHMP4A
GSDME IGHMBP2 CD163 NTS GPC3 FGFR4 LCN2 ALDH1A1 RHOA DEFB1 KIT SLC11A2 CHL1 SERPINB4 PRSS23 AP3D1 CA12 NQO1 SLC1A1 PPM1H HOOK2 COL1A1 SERPINB3 PMP22 CHI3L2
CDH2 LGALS8 ZBTB18 ENO2 HLA-DQA1 TNFAIP8 KCND3 BEX1 CNPY3 ATP2B1 RELB GPRC5B SRC CNN3 FOLR1 BECN1 CHPT1 PRUNE1 LYST PTPN6 S100A7 PLPP3 KBTBD11 LMO4 C1orf115
PRAME IFI6 TPSAB1 GNA11 DNM1 STC2 PDZK1IP1 KRT10 RGS2 UBL3 CFB LTF SSBP2 HSPA2 RARRES1 TRIO H2AC25 CPA3 SDC2 PECR EIF4B TPSB2

Decreased expression (74):
- FERMT1 (FERM domain containing kindlin 1)
- HNRNPAB (heterogeneous nuclear ribonucleoprotein A/B)
- HHEX (hematopoietically expressed homeobox)
- VCAN (versican)
- COL10A1 (collagen type X alpha 1 chain)
- PCNA (proliferating cell nuclear antigen)
- PLAGL1 (PLAG1 like zinc finger 1)
- PROCR (protein C receptor)
- CRYBG1 (crystallin beta-gamma domain containing 1)
- ISOC1 (isochorismatase domain containing 1)
- PHLDA2 (pleckstrin homology like domain family A member 2)
- FABP4 (fatty acid binding protein 4)
- IGFBP5 (insulin like growth factor binding protein 5)
- PLPBP (pyridoxal phosphate binding protein)
- AREG (amphiregulin)
- CDC20 (cell division cycle 20)
- GPNMB (glycoprotein nmb)
- SFRP1 (secreted frizzled related protein 1)
- XBP1 (X-box binding protein 1)
- LGALS4 (galectin 4)
- NFIB (nuclear factor I B)
- DUSP6 (dual specificity phosphatase 6)
- LAMB1 (laminin subunit beta 1)
- PHLDA1 (pleckstrin homology like domain family A member 1)
- SDC1 (syndecan 1)
- EGR3 (early growth response 3)
- P2RX5 (purinergic receptor P2X 5)
- S100P (S100 calcium binding protein P)
- DUSP4 (dual specificity phosphatase 4)
- INHBA (inhibin subunit beta A)
- EIF5 (eukaryotic translation initiation factor 5)
- MGP (matrix Gla protein)
- MAPT (microtubule associated protein tau)
- COA1 (cytochrome c oxidase assembly factor 1)
- CAV1 (caveolin 1)
- GSN (gelsolin)
- PLAU (plasminogen activator, urokinase)
- U2AF1 (U2 small nuclear RNA auxiliary factor 1)
- RAB11FIP1 (RAB11 family interacting protein 1)
- TFF1 (trefoil factor 1)
- DHRS2 (dehydrogenase/reductase 2)
- C7 (complement C7)
- MEF2C (myocyte enhancer factor 2C)
- STOM (stomatin)
- SLC2A10 (solute carrier family 2 member 10)
- SNAP25 (synaptosome associated protein 25)
- SCNN1A (sodium channel epithelial 1 subunit alpha)
- IER3 (immediate early response 3)
- RGS5 (regulator of G protein signaling 5)
- FHL1 (four and a half LIM domains 1)
- MYOF (myoferlin)
- NT5E (5'-nucleotidase ecto)
- IGF1 (insulin like growth factor 1)
- AGTR1 (angiotensin II receptor type 1)
- ATM (ATM serine/threonine kinase)
- CD24 (CD24 molecule)
- FLRT2 (fibronectin leucine rich transmembrane protein 2)
- THBS1 (thrombospondin 1)
- CHGB (chromogranin B)
- FRZB (frizzled related protein)
- STC1 (stanniocalcin 1)
- NPIPB3 (nuclear pore complex interacting protein family member B3)
- CCND2 (cyclin D2)
- LTBP1 (latent transforming growth factor beta binding protein 1)
- NET1 (neuroepithelial cell transforming 1)
- AOX1 (aldehyde oxidase 1)
- PTHLH (parathyroid hormone like hormone)
- MFAP5 (microfibril associated protein 5)
- EIF4A1 (eukaryotic translation initiation factor 4A1)
- SRPX (sushi repeat containing protein X-linked)
- CDV3 (CDV3 homolog)
- IFI16 (interferon gamma inducible protein 16)
- MCL1 (MCL1 apoptosis regulator, BCL2 family member)
- PUS7 (pseudouridine synthase 7)
